FOXC1 (DataSet_03_084)
Homo sapiens, KnockTF

Method: differential expression after knockdown or knockout of a transcription factor or cofactor; direction is not given

Most changed genes, in the source's order (500):
NELL2, CRISPLD1, AKR1C3, EGR2, PSENEN, ANKRD36B, CLIC3, NFKBIZ, BLNK, OTUD6B, TXNIP, TMEM123, CPLX1, HPDL, ZNF468, SCUBE2, FABP5, EAF1, POLR1G, BST2, ASCL1, HTRA1, GBP3, YPEL3, CCPG1,
SLC16A14, AGR3, SERHL2, FGF13, CHAC2, GDAP1, LRP8, ARHGAP36, MAP4K3, SHCBP1, FOXC1, NCKAP5, PRPS2, SHISA2, C4orf46, H2AC8, PUS7, TFF3, BSG, ANP32E, NAA50, H1-2, FAIM, SELENBP1, APOD,
ZNRF3, PCP4, H4C8, KCNE4, HINT3, SERTAD3, CCNYL1, ABCB10, RBM3, PRKAR2B, MAN1A1, MICB, RFXANK, TMEM64, SGSM2, EVL, H2AC6, GCLM, AIRIM, KDM1B, CXCR4, SLC16A6, GNE, CALCR, IFRD1,
HCP5, RRP15, LMNB1, PPID, H2BC4, HSPA4L, OSCP1, ELAPOR1, DHPS, NAF1, KLHL15, IFI6, DENND2B, RAI14, CAB39L, ENC1, FAR1, CHUK, NAGK, TMEM150C, REEP3, MLXIPL, IL17D, GPR137C, DNMT3B,
PIGW, PFKL, MASTL, MBTPS1, FRAT1, JPH1, ADAMTS1, GABBR2, DDX55, SIL1, FOXD1, SGMS2, MAP3K21, MICALL1, PDZD8, DCAF12L2, MMEL1, PM20D2, MIR34A, ZNF623, H2AC14, ACTL6A, SLITRK6, PLD3, BRD2,
ZNF260, KIF22, HES4, PGBD5, UBE2Q2, ZNF682, ZG16B, STT3A, PTGR2, LENG1, PLEC, MANEAL, COL3A1, SLC22A15, DNAJC17, YEATS4, CCDC159, RRS1, SYBU, GEMIN5, KRT3, MALT1, RPUSD4, CYP4Z2P, KLF10,
TMEM160, CHAC1, STARD5, MAP7D1, STRADB, ADAM2, PLAG1, ARPC4, POP1, CLDN3, RPAP3, ATG13, GSTK1, SULF1, WDR43, NETO2, AEBP1, SCAND1, RAB39B, RLN2, VPS37A, GALNT7, MED20, LRRC23, NDRG4,
SLC25A43, H4C5, B3GALNT1, TUBB2A, CREB3L4, CRY1, PCDHB16, RNF11, NUMB, HAGH, NRBP1, DNM1, H3C6, RFXAP, TRIM59, MBIP, TLR5, LYSMD3, ADCK5, SLK, NUCB1, MRPL28, DONSON, SPAG1, SOCS6,
PPP1R10, PRRG1, CENPK, CRIP2, AMD1, RRAGB, H2AC17, AGL, KDM2B, VTCN1, PTDSS1, WASHC4, ARL13B, NIPSNAP3A, TPK1, ZBTB48, LAMC1, CCDC86, CDK2AP1, IFI35, GSX2, SIGMAR1, PLAT, ITGAV, PPIP5K2,
UBN1, AKR1A1, BRI3BP, ID1, NAP1L2, C12orf75, FKBP2, IFI27, TBCCD1, MAPK3, MRPL54, CDC6, PCSK2, LOC644656, MATN3, ZNF862, ZNF367, TRIM35, FOXI1, GSTZ1, TPP1, SOX11, TMEM87B, RDH10, CCNG2,
DHRS11, ING4, TMEM268, ALKBH6, PABIR2, KBTBD6, HMGCL, FOXA1, ELOVL6, RORC, LINC01551, FDXR, ABCE1, CS, MANSC1, TRMT6, GABARAPL2, CFAP206, BTBD3, MUCL1, AASDH, HS2ST1, RPS6KA3, SLC25A32, PTGFRN,
IGFBP6, CPSF2, IGSF1, OR51I2, GLUL, ZNF738, MALAT1, BAX, CAMLG, MISO1, ALDH16A1, AKR7A2, LRSAM1, VAMP5, BACE2, SEC24D, MGMT, MCEE, ARL5B, KCTD3, TNNI3K, RNF166, ANTKMT, HLA-B, BCAS1,
RBPMS2, H4C11, ZNF616, ACP5, ASAP2, NFE2L3, CMTM8, KLHDC7B, TTF2, ZNF708, ZFYVE1, NME3, ZBTB24, GUK1, FUZ, C12orf57, TIGD3, KBTBD4, UTP15, STEAP3, BIK, SPIN4, CDC42EP1, GNG10, TRPS1,
SLC35F2, CSTF2T, EFR3A, BRIP1, TAF1A, UBA2, PNPO, GUF1, MEX3B, KBTBD3, ASPSCR1, SLC27A1, BNIP2, ORC1, THOC6, FBXL8, KIF26A, LNPK, COL7A1, PRDX5, LOC100190986, RAB23, MOCS2, RPP25, TNFRSF21,
ERBB2, MIGA1, NIP7, LGALS1, STT3B, KRT6A, C1orf52, SETBP1, ST6GALNAC2, ELOVL2, LYSMD2, COXFA4L3, RFX7, PPIL4, DRC12, PDE4B, OSBPL7, ACADM, EEF1A2, HLA-A, ZP4, AGPAT2, SPDYE2, DNTTIP2, GOLGA2,
SNHG32, P2RX5, PLIN3, ERI3, FBXL2, RAI2, PSAT1, AIP, HOMER1, TMEM38B, INTS6L, SAC3D1, PRMT7, BLMH, SLC41A3, SELENOO, PDILT, ATXN7L3B, H2BC17, TMEM52, RPUSD2, TPRA1, CES4A, UBE2S, PRMT6,
TEX2, KIF2A, KLHL7, ZNF329, ZNF526, PSMD13, CD40LG, PPM1B, FLRT3, UXS1, SLC25A46, NPY1R, COG4, LGR6, TST, CRELD1, LRG1, REEP1, DNAJB6, CBLL1, IRF9, CFL2, SPSB2, OSTM1, GRAMD1C,
KRTAP9-8, ZNHIT1, ZNF137P, SEH1L, ZIC2, C2orf69, PSMD12, C12orf60, AP4M1, MIGA2, HOXA1, C9orf78, TAF12, CDKN2AIP, USP11, FMC1, NYNRIN, RERG, ACOT8, ABHD15, RARG, ACSL1, ARHGAP11A, GHR, TUSC2,
FBXO8, SCML2, ZNF680, PRSS16, DYNLL2, PSAP, TRIM16, KLHL13, RBM24, MLLT11, KLHDC3, BEX4, NHLH1, PRPF6, DNASE1L2, VPS28, H3-3A, SMAD1, HMOX1, MCM10, QTRT1, SPATA2, SIRT1, TOM1, VGF,
SOX2, ZHX1, EIF3G, DPM3, MT2A, CARNMT1, RABAC1, MAP3K12, JSRP1, PFDN2, KDM4A, HLA-DQA1, PPP4C, NDUFS2, MAL2, SLC9A7, PBXIP1, FZD5, B3GNT8, FBXL7, THAP12, PGS1, KCNN4, GINS1, CSPG5
